Gene list: SA-440832
Species: Homo sapiens
Database: Enrichr library LINCS L1000 Chem Pert Consensus Sigs
Set type: genes differentially expressed after treatment with a drug or compound
Resource: https://maayanlab.cloud/sigcom-lincs/#/Download

Up-regulated or higher (244):
HNRNPAB, RPS6KA3, MAGEA12, SLC27A2, SLC26A3, HEBP2, CGA, DPP3, SPRR1B, ATP5PD, HEATR1, GALNT12, CXCL12, MXRA5, CD320, IRAK1, DHCR24, CORO1A, PODXL, CASP2, CD83, C1R, TRIM37, GNAS, TNNC1,
RNFT1, ESRP1, LTBP2, PI3, ECM1, MUC2, ICAM1, SPINK5, RHOBTB3, TOB1, MFAP4, STXBP2, SCRG1, MLLT3, NPR3, DDX21, LRRN3, CTSZ, C7, MFAP5, KRT20, ITGA6, FABP7, FABP1, PRAME,
HMGN1, LOX, STK10, KCNK3, ZMAT3, CEACAM5, MYO1B, PRKD3, CD34, IL6, DSG3, CEACAM6, AOC1, DLD, CCNG1, FGFBP1, ACKR3, SPRR1A, MAGEA6, EPHA3, FEZ1, FXYD3, PLA2G2A, FRZB, KPNB1,
TFF3, AK1, SLIT2, TSPAN13, TNNT1, SLC6A15, RASA4, MAB21L2, TIMP3, TNFRSF11B, PSMD6, TGFBR2, PCSK1, PLA2G15, GSTA1, LAMB1, AUTS2, SCD, TPSB2, RRS1, ATP1B3, ANOS1, PDCD6IP, SLC12A2, SPINK1,
NFKB2, PMEL, DLST, CXADR, HSPB7, PLSCR3, DCN, MECOM, JAM2, MPC2, C3, COMP, CRISP3, S100A10, CRCT1, DHCR7, PRDX2, MCUR1, CELSR1, FGFR3, ANGPT1, SFPQ, YWHAB, RUBCNL, PTPN13,
GPC3, TFRC, LMCD1, SLC26A2, SLC35D1, GGH, SMAP1, SEMA6A, MAP3K1, EPHB2, DLC1, SPRR2B, MN1, TMEM164, ABCB1, IGFBP6, TPM4, CXCL14, THBS4, L1TD1, CHEK1, RAMP3, PLCXD1, MID1IP1, WASF2,
IFI27, CHPT1, SERPINE2, TFF1, APOD, PSG5, RBBP4, PERP, PHACTR2, PPP3R1, VIL1, TPD52L1, UGT2B17, PTGIS, MAP7, FBLN5, CEACAM1, GPA33, LXN, AQP3, IFITM1, PRODH, GLTP, TENT5A, MALL,
ACKR1, APOA1, TNC, CLIC5, AEBP1, RET, PLK1, SATB2, LMO3, P3H2, MARCKSL1, SRPX, TGFBR3, SET, PDPN, AGTR1, FABP5, EPB41L4B, NNMT, RAB1A, C1S, HPGDS, FST, TCF4, SLC4A4,
MFAP2, MMP3, CYTL1, TTN, NPY1R, UGCG, LEF1, ELN, TMEM43, SPINK4, CCT5, NOX1, HPGD, CPE, KPNA2, APOLD1, CRIP1, ZNF652, UBE2G2, ABLIM1, EIF2S3, CEMIP, NRCAM, LUM, FABP4,
AKIRIN1, CDH19, COL15A1, MGP, HMGCS1, AP1S1, NDNF, SLC1A1, MAGEA3, FOLR1, HILPDA, TPSAB1, RHOH, ODC1, FCGBP, CA2, NR4A2, SLC7A6, DPYSL3

Down-regulated or lower (244):
ACADVL, ACP5, ADAM9, ADAMDEC1, AIM2, AKAP12, ALDH1A1, AMIGO2, AMOTL2, AMPH, ANPEP, ANXA1, ANXA10, APMAP, APOBEC3G, APOL1, AQP9, ARHGAP26, ARHGAP6, ATXN1, BLNK, BPGM, C2, C3AR1, C5AR1,
CAPG, CAPN2, CAV2, CCL18, CCL4, CCL5, CCL8, CCNB1IP1, CCR1, CCR5, CD38, CD40, CD86, CD8A, CDC25B, CDK14, CHI3L2, CHST15, CISH, CLEC10A, CLEC4A, CLMN, CLU, CPS1, CSGALNACT1,
CSRP1, CST7, CSTA, CTBP2, CTNND1, CX3CL1, CXCL13, CXCL9, CXCR6, CYBB, CYP1B1, DAP, DDIT3, DDIT4, DEFB1, DEGS1, DEPP1, DMXL2, DNAJB4, DPYD, DSE, DYSF, EFHD1, EFHD2, ENC1,
ENTPD1, EREG, EVI2A, EYA1, FAM3C, FCER1G, FCGR2B, FCGR2C, FGL2, FGR, FPR3, FTH1, FXYD2, GABARAPL1, GABRP, GADD45G, GALNT1, GBP1, GBP2, GCLC, GIMAP4, GLUL, GNLY, GPR137B, GPX1,
GRAMD1C, GSAP, GSDME, GTPBP8, GZMA, GZMB, GZMH, GZMK, HDAC9, HLA-DMB, HNMT, HSPA6, IDO1, IFNGR2, IFT27, IGSF6, IL15, IL2RB, ITGAE, ITPR1, JAG1, KCNJ2, KCNMB1, KCTD14, KCTD5,
KLHL21, KLRB1, KLRD1, KLRK1, KMO, KRT15, KRT17, KRT7, KYNU, LARP6, LCK, LDLRAD4, LGALS2, LGALS3, LITAF, LPAR6, LRRC17, LST1, LTF, LY96, LYN, LYPD1, LYST, MAFB, MAOB,
MCM7, MCTP1, MMP12, MMP7, MNDA, MPP1, MRPS2, NCAM1, NCF2, NDC80, NDP, NKG7, NR1H3, NRGN, NTRK2, NVL, OSBPL3, PCDH9, PEG3, PFKP, PILRA, PLA2G7, PLAAT3, PLAAT4, PLAUR,
PLEKHF1, PLXNB2, POU2AF1, PRF1, PRKACB, PRNP, PSTPIP2, PTN, PXDC1, RAB13, RAB20, RAB40B, RASGRP1, RCBTB2, RGS4, RIN2, RNF167, RNMT, RPA3, RRBP1, RTN1, RTP4, S100A8, S100A9, SAT1,
SEMA4A, SEMA4C, SERPINA1, SHC1, SHMT2, SIX2, SLAMF7, SLAMF8, SLC25A11, SLC39A1, SLFN12, SMAD7, SMCO4, SNAI2, SNX10, SOCS1, SORBS2, SPAG16, SPART, SRC, SRGN, STAT4, SULT1C2, SUN1, TBC1D8,
TBL1X, TCF7L2, TGFA, TLR4, TLR8, TMC5, TMEM176B, TNFAIP2, TNFSF13, TPM2, TRIB2, TRIP6, TSPAN5, VEGFA, VNN1, WNT5A, XCL1, ZFP36L1, ZNF12
